K562 CIMETIDINE 10NM 24H
Homo sapiens, Enrichr library Sciplex Drug Perturbation Signatures 2025

Set type: genes differentially expressed after treatment with a drug or compound
Resource: https://jaspar.elixir.no/

Up-regulated or higher (500):
RRP1B, COQ10B, SMYD4, RSF1, SERP1, PRPF40A, PTBP1, BCLAF1, AFG2A, UBE2R2, FCHSD2, NT5DC3, ACER3, TXNDC12, TEX2, RAP1GDS1, PSMB7, ITGAV, KCNH2, LRP8, DECR1, TIGD5, SMARCC1, INTS7, RCSD1,
CKAP2L, KLHL18, OGA, SLC6A8, ECI1, ALDH1A2, CALM2, LDB2, PRAME, PITHD1, ZEB2, ING4, NUDT19, CDC45, ZNF609, SP3, EIF3A, TFRC, ATF5, GOLGA1, QSER1, CDV3, FLNB, TRPS1, HECTD4,
HSP90AA1, ZMYM2, GLG1, ELP4, ARPP19, TMEM63B, EXOC4, GTF3C5, RANBP1, WWP2, COX8A, ZUP1, KIF2A, NSRP1, ADAMTS6, ASH1L, POM121, U2SURP, MYO9B, XKR3, RBM6, HLCS, RPL11, CLIC2, ATL2,
FOXK1, KRT8, PCSK6, HMG20A, STXBP5, COPA, AIG1, ZMYM4, ERI3, DNAJC24, HAUS2, DGKE, COA1, NEDD4, ZBTB7A, ELP2, TEAD4, VHL, CHPT1, RFX7, PIK3CB, MEIOB, MLLT6, CDC37, RC3H1,
MLEC, CNOT1, MTMR14, DNMT1, PSMD14, ADGRV1, PUM2, RREB1, OGDH, ATXN7L1, LMBR1, CYTH1, APAF1, POLG2, RPL7L1, HMGCS1, PPM1F, VAPB, MYO1D, KLHL5, HBG1, EIF3E, HYCC1, ATXN3, WDR4,
FNBP1, GCN1, KPNA1, KDM4C, GAB2, SLC71A2, SAMD4A, SSR2, RBM33, WDR59, AFDN, GALNT12, INVS, TBC1D5, FAU, XRCC4, CNST, PFN1, AHCTF1, CD53, UBTF, KAT7, CRTC1, ARHGAP24, SLC5A3,
PLEC, RERE, MBNL1, PITPNB, DNAH14, SPAG9, FHIT, POU2F1, KIF5B, KIAA1958, TBCK, KIF13A, RPLP1, MRPS30, FYN, LRIF1, MTA3, NUCKS1, DKC1, USP9X, NUP58, RUNX1, HBE1, COCH, SLC35D4,
STK17B, LAMP2, MED13L, TLK2, CPQ, RAD51B, RAB10, BICD1, RPL4, GUF1, ZNF445, EPS15, CAND1, PJA2, LMO4, OXNAD1, VPS29, BCAP29, UBXN2A, TMEM41A, RNPS1, UBE4B, SEPTIN6, EIF3B, ADGRB3,
KDM1B, SYNJ1, PDLIM7, USP6NL, MINK1, EHBP1, YDJC, VWA8, HNRNPH1, RIC1, KANSL3, SLC35E3, SAMSN1, ARHGAP18, THEM4, KMT2E, MAPRE3, MARK3, MRPS35, VPS13B, USP32, TPR, SUSD1, NT5C3A, ADPGK,
POLE, FAM184A, KCNQ5, MYLK3, TRIM37, DDHD2, CSTF3, SEC62, CLNS1A, RAB3GAP2, RB1CC1, PARVB, PPP1R9B, PNISR, STRN3, NUP93, APPBP2, CEP152, SCMH1, PCMT1, TSEN15, WASHC4, HOMER2, UBA2, ABHD17B,
HP1BP3, FYB1, CHST11, ADAMTS14, CCDC91, PTAR1, TRAM2, PKN2, VIM, USP34, PDS5A, MICU1, CBX5, NSMCE2, HBG2, YWHAE, TEC, LMAN1, ZNHIT6, TMEM245, DTNBP1, GTF3C1, ACACA, CNOT4, SMCHD1,
HNRNPD, FTO, ZNF100, ADNP, PSME3IP1, F2RL3, EPB41, CNTNAP2, TMEM59, DSG2, LIMS1, SPCS3, KPNA6, MAP2K5, PCSK9, PTPN11, DYRK1A, CUL1, SNAP29, LEPROT, HMBOX1, ANKRD11, METTL15, EPC1, POLA1,
RUSC2, RNF170, ARHGEF12, PMEPA1, ASPH, C2CD2, NPC1, IL16, UBA1, ARID1B, ADAMTS3, TMEM38B, ADH5, UBAC1, XPO4, ARHGAP11B, CCT3, TTBK2, DDX23, SUGP2, RPL32, GPATCH8, HEATR1, MLXIP, FAM13A,
COX5B, NKTR, FBXL13, RHAG, CDC14A, DCAF7, PSMB4, HIBADH, CREG1, ZNF451, TRIT1, MLLT10, RAB6A, AARS1, MARCHF3, MYLIP, MTMR9, MYH10, ZKSCAN1, CNTN5, KPNA3, CS, RAD54L, RAPGEF1, EDEM2,
MCMBP, RO60, ZNF652, TANGO6, ANP32B, BDP1, ITPR1, RDH13, NARS1, LIMA1, UNKL, CMAS, LOC112694756, DDX6, EGLN3, SETD1A, TOR1AIP1, ACADVL, SNRPD3, TOP1, HELZ, SARS2, MBD4, KXD1, PROS1,
ZNF398, CASS4, RAB11FIP1, POLR1B, TMEM165, CELF1, PPM1E, KLHDC10, TMEM156, XRCC5, RPRD1A, NSUN2, AKAP8L, TMEM248, NFIA, DIAPH1, PTTG1IP, OIP5, KNTC1, IGF2BP2, PRELID2, F8, SLC25A19, CBFA2T3, IKZF1,
RNF214, TBC1D22B, PPP1R12A, CPEB4, CYB5R4, GTF3C2, MGA, KHSRP, AHI1, SEMA4B, TRA2A, TSLIG1, ADAM17, ATP5MC3, SND1, HBS1L, IARS1, MTHFD2, UBE4A, NF1, BCAT1, DENND1B, NQO2, UBAP1, USP47,
ESRRB, WARS1, NAP1L4, GTF2A1, MRPS25, NAE1, SLC25A2, SINHCAF, NR6A1, WASL, KDM5B, SERPINB9, COX7A2, CYRIB, RBBP7, YBX1, GOLGA4, XRRA1, VPS41, GPAT3, SBNO1, LSM14A, ITGB3BP, SLA2, TXNL4B,
SRSF11, CPOX, CARHSP1, CLASP2, LAMTOR4, ZNRF1, ARL15, SYK, MYB, CPAP, FARP2, ARL8B, PSMD12, MEF2A, EIF4G3, DCP2, ZCCHC7, H1-2, UBE2E1, AFG1L, DMXL1, TNPO3, UGGT2, SLC10A7, GPC5,
ECD, DENND4A, ZMYND8, PEAK1, H3-3B, MKNK2, CSPP1, RPL36, COG7, PTGER3, PSPC1, TRAP1, SCLT1, LDHA, HIPK2, KAT6A, RHOBTB3, USP8, RPS27A, NAALADL2, POLR2B, SEC22A, ERO1B, CDR2, ERBIN

Down-regulated or lower (499):
FBXW7 ASAP1 ETF1 DRC8 BRIP1 CCNF CTBP2 DLG5 ATXN2 RNF138 PICALM VPS36 SLC25A12 SCYL2 DIAPH3 CAB39 NDUFS1 CHLSN GNAQ HDAC3 RBFOX2 KDM2B PPFIA1 SLC25A17 R3HDM1
SMC3 KLHL22 ATAD2B VWDE INO80 MMP12 MEIS2 NUDCD1 FOXN2 WDR45 SERINC5 TUBA1B SLC25A13 PHF20 ARFGEF1 KIF15 ANO10 IL6ST SMARCB1 FBXO17 MAP4 BTBD7 FAF2 RALA ASPM
GLRX3 WDFY2 RPL28 PTPN7 SASH1 PPP6R2 SCARB1 RANBP10 PPP1R21 ATF7IP TRIM38 SPATA17 LIN28B GAPDH VTA1 CDC42BPB USP15 ARF1 SEC11A UBE2J2 ZBTB35 LDAH RPL30 ALG13 DMXL2
ATP2C1 SCAI GMPS ZDHHC20 IQGAP1 NPAT TOP6BL BCAS3 SEPTIN9 UBE2H NUDC EFCAB14 NUP214 HIVEP1 MICALL2 FAM168A MIGA1 TMC6 ARGLU1 ABCC5 CALR CLIP1 AGAP1 PSMB1 LRCH3
ZNF292 SRSF4 BAZ1B DNAJC9 SPC25 LMNA GAN PSMD2 GAPVD1 PTPRC H2BC15 RUFY2 RBL2 OPHN1 ELOVL5 TOMM70 NCKAP1 KDM2A TYW1 CFAP161 RPL35 HIP1 CEP170 MDM2 SLC9A1
BAZ1A LCOR TPM4 GALNT15 HERC4 XPNPEP3 CSNK1G3 PTCD3 BCR ZNF207 SMC1A FAM13B ATP2A3 INPP5B DNM2 KHDRBS1 IP6K2 UQCRH VPS54 ZDHHC14 TFCP2 DIP2A BRD2 GART CDC42SE2
EYA3 RPS17 MBOAT2 PPP2R5E AP1G1 CR1L USP42 UBA6 HS2ST1 KMT2C PPP6R3 SSH2 SLC39A11 SLC7A6 TAF8 PCED1B HSP90B1 UCHL5 UBL4A INPP4A DNMBP CANX GDA ILF3 RCOR1
RAI14 SETX CSTPP1 SETD5 VCF1 PSMC2 SLC38A2 RAB18 ZNF280B LAPTM4B EFTUD2 UBE2L3 HADHB ADARB1 ATP1A4 SUPT3H DSTYK CUTA PRKCB CAMKMT MAP3K14 ELOVL6 WDR44 TNFRSF10B ACTN4
ST6GAL1 NEMF ZFR VCL TNRC6B GABRG3 RPN2 CEP85L DHX30 KANK2 RILPL1 WSB1 ETFA DYNC2I1 TSC22D2 EPHB6 IQCB1 CD44 MRTFA RPL19 MRPL13 ACBD6 RAD23B SIRAL2 MKI67
GTF2IRD1 RPS19 SLC25A16 SNX6 TLN1 RBBP6 GULP1 ITFG1 AAGAB RAPGEF2 RCC1L CCT4 NUMB KIF11 IGF2BP3 RAD9A ARID4B TCF12 MECP2 VCP NMU CTDSPL ASXL2 GLUL PRKCA
EEF1D OCIAD1 EML4 CENPP BMP2K KIFAP3 TBC1D7 KIF16B SMG7 MAP1B LRPPRC MARCHF6 MBD5 BIRC6 TPST2 MACF1 TCOF1 AKAP9 SZRD1 PIP4K2A KATNBL1 ECPAS SIPA1L3 OTUD7B TPX2
KDM5C ANK1 JARID2 EIF4G2 TGOLN2 ANAPC11 ANKRD28 MORF4L2 MTCH2 TMPO SCAF11 SACK1A SNRPB HDAC7 STK11 GATD1 NOP53 LSM12 TRAPPC10 SPATS2 CEP350 SF3B3 SH3D19 RNF157 SLC38A10
ABCF1 RRAS2 SRRM2 SFXN5 AOPEP TRPC4AP CEP192 GLYR1 ADGRE5 UBE2K TENT2 NCAM2 MAN2A1 QRICH1 TMEM120B PHF21A RNF217 PPM1G CAPNS1 ATP2B4 PPARD RPL7A RAB1A SP100 SIPA1L1
NFX1 SLC16A1 CENPE NOL4L H2AZ2 CCDC88C GALNT5 MVD HSPA5 RAB31 MYO3B PPP2R5C MSN GGA3 ORC4 ETV6 ADCY8 CDC27 MAN1A2 RPS8 CLIC4 MTM1 SBF2 LTBP1 GANAB
ZNF804A MICAL2 TXNIP VDAC1 CC2D1A ANK3 SSBP3 ORAI2 TUT4 IKBKB MARF1 LMLN BMPR1A CHD4 UBE3D TAF15 SLC6A4 IDH2 CNOT9 CTCF PDIA3 GON4L RNF4 RPS24 SLTM
CDK17 WASF2 STK4 PLEKHA5 WAC HEATR5B UIMC1 VARS1 TBCA CCDC7 ACSS2 ZBTB40 FAF1 LARP1 NAP1L1 MAN1A1 ATG10 TCF25 NEK7 DNAJC1 COG5 ADD3 ABHD18 RSL24D1 TTC17
PHGDH MED13 FOXK2 KMT2A MTHFD1L ESRRA CELF2 SKP1 TRIM27 SCAF4 CTSD COX4I1 UBE2D2 ACO2 RPAP2 ABCA3 TAF3 BCOR XPO7 PLD3 CLINT1 TUBD1 SHPRH NCOA4 TRAPPC9
SYAP1 PGRMC2 PTPN1 RNASE12 SECISBP2L VTI1A ANXA7 GPCPD1 PRKCSH ZNRF3 CSNK1A1 TNPO1 EIF5AL1 THUMPD3 TLK1 TNPO2 PPP4R3A NFE2L2 RPS2 FLNA MRPL40 TRIM24 OAZ1 EGLN1 GSK3B
TRIM33 RYR1 CALN1 DNAJC6 ARRB1 STAG2 ZNF789 DOCK2 SMAD5 VPS45 HMG20B CHMP4B UBN2 TXNRD1 RBM26 TMBIM6 SEC24B SUSD6 NAA40 VEGFB USP33 SMG5 DCHS2 HERC1 PITRM1
FANCA SRMS KRTAP11-1 VMP1 SCD DDX19A SEMA3A AP3B1 IMMP2L TRMT10B WIPF2 AP2S1 SUPT20H MAPK1 BCL2L1 RANBP9 POLR1A KANSL1 GLMN NUP160 JPT1 CCS TCF7L2 RIPOR3
